Organism: Homo sapiens
Source: CM4AI KOLF21J CRISPRi Gene Perturbation Atlas, Harmonizome

Up-regulated genes (280):
AANAT, TAFA1, HBZ, FIGLA, EML4, CALHM3, CHRDL2, ZNF618, DYNAP, ZAR1L, NR1I3, FRMPD2, OCM, KCNH3, ASGR2, TAS2R39, CD52, AKR1C2, H2BC1, USH1G, DRD3, CALN1, SERHL2, GAB4, KRTAP13-4,
PTGER2, PNMA8C, CHRNA10, MAP3K19, FOLR1, PTGER1, MRPS35, COX8C, FAM117B, RNASE6, SFRP1, PTDSS1, FIBIN, CYP2C18, CD72, ESRRB, RAP1GDS1, ACBD5, TMEM169, GPR52, NUTM1, CNR2, SASS6, H4C14, PGBDF,
GH1, GATA2, TAS2R19, IL5RA, LY6H, ADORA3, LRTM1, IDUA, PRDM1, PLVAP, TMEM88, AREG, PVR, FNDC8, TMEM86A, AQP6, PRPF6, IL6, DEUP1, CLEC4C, EFNA2, CLNK, TYRP1, LAMP3, IRF8,
CDK19, CCDC18, TSKU, RABEPK, PRKDC, TBX10, ANAPC7, RTL9, ANGPTL7, IL17REL, REN, PCDHGB1, GART, NPRL2, PSD2, TMEM236, DRC1, ARL13A, MYO18B, TCAF2, GCM1, CKM, DUOXA1, GMFG, NPBWR1,
UPK1B, LCN12, EIF2B1, TLR8, CTRB1, SAMD7, CTF1, POU3F2, TXLNB, ITPKA, HCRTR2, SPINK13, PBOV1, TCTA, MYO1H, MKKS, FCN3, BNIP1, QRFP, TEX12, ATP6V1C1, MED14, PCDHB10, OR56A4, IL5,
YIPF7, CPED1, PSTK, WT1, BACH1, GATA6, GOLGA2, PHLDA3, CPSF4L, RNF39, GRIN1, CFI, RIIAD1, BICD1, MROH5, GGT5, SPDYE2B, CX3CR1, KCNC2, JAML, CYFIP2, KCNJ1, PON1, MYCT1, AOC3,
QNG1, DNAH12, NPIPB9, CBLIF, C11orf91, BFSP2, MAFA, STRN4, GBX1, TTC36, VPS16, PIAS1, GALNT15, THTPA, PSAPL1, ABCA4, NUTM2D, TMEM127, GPRC5A, FOXB1, H1-0, RNF125, CATSPERZ, GOLGA6B, ORM2,
LDHC, ALB, SPX, ASCL5, ANGEL2, PNLDC1, GOLGA8J, LST1, HHEX, FAM117A, C2CD4D, VAMP5, PCDH20, PP2D1, SPINK4, OR5B21, IL33, RSPH3, CHMP4A, PTPRQ, IFT43, CLCNKB, RASSF6, SIAH3, CDKL5,
CPE, SMARCD1, ST6GALNAC1, PEAK3, RELL2, MRPL54, ADCK5, PROP1, ALPG, FAM209B, TBATA, AGAP4, IL1RAPL1, AWAT1, KAT5, CAPN8, IZUMO4, SVEP1, ERLN, CERS6, UBQLN4, TOMM20L, TMEM235, C16orf89, MTMR10,
GPR34, FOCAD, GABRR3, HDAC1, RERGL, AVP, UMODL1, BHLHA9, SCRT2, GM2A, KCNA5, P2RX2, KIFBP, UBL5, LY6S, GAP43, SLC51A, CIROZ, DEFB134, PSAP, YY1, CACNG1, NUDT18, LMOD2, SIRPB2,
PDCD1, GFI1, IL4R, TRIM7, PNMA5, FBLN7, NEK1, C1QTNF2, CCDC177, GLRA1, RBM46, CALCA, SLC8A2, BTG2, BIRC3, MX2, PIGZ, HSPB6, CLEC18C, HTR7, HGD, NIBAN3, SMC6, CCDC163, PPP1R36,
PIK3CD, ART4, C6orf120, DRC11L, DSG1

Silenced gene: PGBD2
